Organism: Homo sapiens
Source: Harmonizome dataset Tahoe Therapeutics Tahoe 100M Perturbation Atlas
Set type: drug perturbation
Association: gene-drug perturbation associations by differential expression of gene following drug perturbation
Measurement: gene expression by RNA-seq

Increased expression (100):
LPIN1, NRG1, FNDC3B, FMN1, MEIS2, SPTBN1, DSCAM, HELZ, DST, CDH10, EEF1A1, EEF2, HNRNPC, ITPRID2, LGR5, GPC5, ZMIZ1, MYCN, CEP95, CD55, YEATS2, AKT3, GULP1, TPST1, WAC,
SOS1, HUWE1, HIVEP2, PDE4D, TANC1, LRBA, TPM3, NFE2L1, KDM4C, NCOR2, GBE1, HMBOX1, TP53BP1, COPA, SH3BP5, PBX1, ADGRG6, LPP, ARHGAP32, CLTC, ZFAND3, PSME4, ANO6, CEMIP, MBD5,
SSBP3, CASC3, TENT2, BRWD1, KLHL13, PRRC2B, PLPP1, RBM26, NAMPT, LAMC1, TRIB2, CD36, PTPRE, EIF4B, YWHAE, AKAP13, WDR43, SIK3, PLEC, ZC3H11A, ANTXR1, TBC1D22A, PPFIBP1, TPP2, PITPNC1,
KIDINS220, ZFHX3, SRRM2, PPP1R15B, NUMB, DDR2, EIF4G1, ETNK1, MYH9, GPCPD1, PCMTD1, LINGO2, KCNMA1, TLK2, MYOF, SCN9A, CTBP2, ZNF462, TNKS, ANKRD17, NPLOC4, CNOT1, TOP2B, VCP, PTPN11

Decreased expression (100):
GAPDH, PTMA, RPL23, VIM, DDX1, IGF2, RPL19, RPLP1, RPS6, TMSB10, RPL35A, EIF1, RPL38, TPT1, RPL37A, RPL34, ACTG1, RPL32, RPS19, RPL12, RPS12, RPL36, RPS3, RPS24, FTL,
RPS8, RPS17, S100A9, RPS11, RPL26, RPS27A, RPS27, RPL31, B2M, RPS23, RPL27, RPS21, RPS14, RPL9, RPLP2, RPS29, RPL7, RPL17-C18orf32, EIF4A1, NDRG1, S100A6, RPS5, VCL, NUCKS1, IER3,
HSPA5, RPL28, RPL35, PKM, RPS13, GNAS, RPL5, RPS16, RPS20, HNRNPH1, RACK1, H3-3B, TBX2, DCAF7, RPL18, RPL11, RPS25, RPL8, RPL30, COL1A1, RPLP0, NACA, RPS15, NME2, TOP2A,
KLF6, RPL36A, RPL7A, AKAP12, IFI16, TOMM20, MDK, RSL1D1, PTPRD, WSB1, SOX4, ATF4, REV3L, TLE4, RPL37, LOC112694756, RTN4, RPS10, ENO1, MT2A, TPI1, LGALS1, RPL15, CSDE1, SLC25A37

Gene list: Eplerenone_CHP-212
Eplerenone perturbation in CHP-212 cell line (Tahoe Therapeutics)
